GSE235701,GSE261434 2 V 1 ENASIDENIB HUMAN
Homo sapiens, Enrichr library RummaGEO DrugPerturbations 2025

Study: GSE235701, GSE261434
Set type: genes differentially expressed after treatment with a drug or compound
Resource: https://rummageo.com/

Up-regulated or higher (709):
AACS AAMDC AAMP AARS1 ABCC3 ACACA ACD ACOT7 ACTG1 ACTN4 ACTR1B ADAM15 ADCY6 ADM2 ADRM1 AGAP3 AGRN AJUBA AKR1A1 AKR1B1 AKR1C1 AKR1C2 AKR1C3 ALAS1 ALDH1L2
ALDH2 ALDH3A2 ALKBH7 AMOTL2 ANGEL1 ANKRD1 ANKRD11 ANKRD13A ANO10 ANO8 ANXA5 AP1M1 AP1S1 AP3D1 APEH APLP2 APP ARF1 ARHGAP22 ARHGDIA ARHGEF2 ARHGEF28 ARL6IP4 ARMCX3 ARPC1A
ARPC1B ARPIN-AP3S2 ARSA ARSJ ASL ASNS ASPH ATF4 ATF6B ATG101 ATG2A ATP10A ATP6V0E2 ATRAID AURKAIP1 AVPI1 AXL B3GAT3 B4GALT5 BAD BCAR3 BCKDHA BCL2L1 BEX2 BEX3
BMERB1 BNIP3 BOP1 BTBD6 C1D C1orf122 C3orf52 C8orf82 CALCOCO1 CALCOCO2 CALM1 CAMKK2 CAPN2 CARD11 CARS1 CASC3 CASP9 CCDC107 CCDC12 CCDC69 CCDC92 CCM2 CCND1 CD151 CD274
CD55 CD63 CD9 CD99 CDAN1 CDH13 CDH4 CDHR2 CDK9 CDKN2D CEBPG CEP170B CERT1 CFH CHAC1 CHMP1B CHMP2A CHPF CHTF18 CITED2 CIZ1 CKAP4 CLCN7 CLIC1 CLIC4
CLPTM1 CLTB CLU CNIH3 CNNM2 CNPPD1 COMT COPE CORO1B CORO1C COTL1 CPED1 CPNE1 CPSF1 CREB3L4 CROCC CSPG4 CSRP1 CSTB CSTPP1 CTSA CTSB CTSD CYB5R1 CYB5R3
CYTH3 DAG1 DBNL DCBLD2 DCDC2C DCTN3 DCXR DDAH1 DDB1 DDIT3 DDIT4 DDR2 DDX41 DGAT2 DGCR6L DGKQ DHCR24 DHDDS DLGAP1 DLGAP4 DMAP1 DMWD DNAJB2 DNAJC5 DNASE2
DNM2 DNPEP DPP9 DPYSL2 DRAM1 DUSP5 DVL1 DYNLRB1 EDF1 EEF1D EEF2 EGFR EHD1 EHD2 EIF1 EIF4EBP1 ELOVL1 EMC10 EML2 ENO1 ENO2 ENPP1 EPG5 EPHA2 EPHX1
EPN1 ERBB2 ERCC1 ERCC2 ERGIC1 ERGIC3 ERN1 ERP29 ESM1 ETFB ETV5 EXOSC7 FAF2 FAHD2A FAM180A FAM219A FAM234A FARSA FASN FASTK FBXL6 FBXO9 FCGBP FDX2 FGF5
FGFR1 FIG4 FKBP8 FLII FLNA FLNC FLYWCH1 FMN2 FOSL1 FOXE3 FPGS FST FTL FZR1 GALNS GARS1 GAS6 GATD3 GCAT GCDH GCN1 GDF15 GDI1 GFPT1 GIPC1
GJA4 GLB1 GLI4 GLRX GLTP GNAI2 GNB1 GNS GPAA1 GPC1 GPNMB GPR137B GPR176 GPS1 GPT2 GPX4 GRAMD4 GRN GSDME GSN GSTP1 GYPC GYS1 H3-3B HAGH
HDAC9 HEATR5A HEBP2 HECTD4 HERPUD1 HEXA HKDC1 HMBS HMG20B HMGA1 HMGB2 HMOX1 HMOX2 HOMER1 HOMER2 HOOK2 HOXB9 HSD11B1 HSPB8 HSPG2 HUS1 IARS1 IFT56 IGF2R IL17RC
IL31RA INF2 INHBE INPP5B INTS1 INTS11 IPO13 ITGA10 ITGA3 ITGAX ITGB5 ITPR3 IVD JAG1 JDP2 JOSD1 KCNG1 KIAA2013 KIF21B KIFAP3 KLC3 KLHL21 KLHL29 KMT2D KYNU
LAMB3 LARP6 LDLR LHPP LMO7 LOC102724428 LOC102724560 LOC112694756 LONP1 LPCAT1 LRCH4 LRP11 LRPAP1 LRRC14 LRRC8A LRRC8C LRRK1 LTBR LZTR1 LZTS3 MACO1 MAF1 MAN2B1 MAN2B2 MAP1LC3B
MAP2K2 MAP2K3 MAP3K11 MAP4K4 MARS1 MAST2 MBOAT7 MCF2L MCFD2 MCOLN1 MED12 MED16 MEF2D MEMO1 METAP2 METTL1 MFGE8 MICU1 MIGA2 MIMS2 MINPP1 MKNK2 MPRIP MPST MRPS34
MT1G MT1X MT2A MTCH1 MTHFD1L MTHFD2 MTMR14 MVB12A MVP MYEOV MYL12A MYO1E NABP1 NAGK NBPF1 NCKIPSD NDFIP1 NDRG1 NDUFAF3 NDUFS7 NEK9 NELFB NELFE NEO1 NFE2L1
NFKB2 NHERF2 NIBAN1 NIBAN2 NOC4L NOMO1 NOTCH2 NPC2 NQO2 NR1H2 NR4A1 NRSN2 NT5C NT5E NTNG2 NUCB1 NUDCD3 NUPR1 OAZ1 OGDH OGFOD3 OGT OPTN OR4K2 OR5B2
OS9 P3H4 P4HB PACC1 PAK4 PAPPA2 PAPSS1 PATZ1 PCBP1 PCK2 PCNX3 PDCD1LG2 PDLIM7 PEA15 PEPD PEX16 PEX19 PFKL PGM1 PGM2 PHC2 PHF1 PHGDH PHRF1 PI4K2A
PIEZO1 PIGG PIGQ PIM3 PINK1 PKD1 PKM PKN1 PKP2 PLAGL1 PLCB4 PLCD3 PLD3 PLEKHM2 PLSCR3 PLXNA1 PMM1 PNMA1 PNPLA2 PNPLA6 POC1A PODXL POFUT2 POLGARF POLR2C
POLR2E POLR2L POPDC3 POU2F2 PPARD PPDPF PPIL2 PPOX PPP1R12C PPP1R13L PPP1R16A PPP1R18 PPP1R26 PPP1R37 PPP5C PRDX5 PREB PRKAG1 PRKAG2 PRMT2 PRNP PROSER2 PSAT1 PSD4 PSMD2
PSPH PTGES2 PTPN18 PTPN23 PTPRB PVR PXDN PYCR1 PYCR2 PYGB QSOX1 R3HCC1 R3HDM2 RAB11A RAB11FIP5 RAB43 RABL6 RALGAPA1 RALGPS2 RALY RBCK1 RBM10 RCAN1 RCBTB1 RCSD1
REEP4 RELN REPIN1 RETREG2 REX1BD RGL2 RHBDF1 RHOC RHOXF2B RNASEH1 RNF123 RNF145 RNF187 RNF41 RNPEPL1 ROGDI RPL15 RPL3 RPL4 RPS2 RPUSD3 RRAGA RRP12 RRP9 RSAD1
RTN4 RUSC2 RUSF1 RUVBL2 S100A10 SAMD4B SAR1A SARS1 SBF1 SCAF1 SCAMP2 SCARF2 SCD SCPEP1 SDK1 SEMA3E SEMA4B SESN2 SFTPA2 SH3RF3 SHARPIN SHC1 SHMT2 SIRT6 SLC12A4
SLC12A9 SLC16A3 SLC1A4 SLC1A5 SLC20A1 SLC25A30 SLC25A6 SLC27A1 SLC27A4 SLC2A3 SLC30A1 SLC33A2 SLC38A1 SLC39A13 SLC3A2 SLC48A1 SLC52A2 SLC7A1 SLC7A11 SLCO4A1 SLTM SMG5 SMOX SMPD1 SMTN
SNAPC1 SNAPC2 SNPH SNX29 SOX12 SPECC1L SPEG SPIRE1 SPTLC2 SREBF1 SRXN1 STC1 STIM1 STUB1 STX1A STXBP5 SYT12 SYT13 TALDO1 TBL3 TCEAL9 TCF25 TECPR1 TENM1 TEP1
TFE3 TGOLN2 THSD1 TINF2 TKT TLE1 TLR4 TM7SF3 TM9SF2 TMBIM1 TMED4 TMEM101 TMEM115 TMEM184B TMEM205 TMEM259 TMEM268 TNFRSF12A TOLLIP TOM1 TOM1L2 TPBG TPI1 TRAPPC12 TRIB3
TRIM28 TRIM8 TRIR TSC2 TSC22D2 TSNARE1 TSPAN5 TSPAN7 TSTD1 TTC38 TUBE1 TUFM TUSC2 TWF2 TXNRD1 UAP1 UBC UBL4A UBXN6 UNC119 UNC13B VAC14 VAT1 VCX VCX3A
VCX3B VDAC2 VEGFC VEZT VIM VLDLR VPS72 VPS8 VRK3 VSIG2 VTI1B WARS1 WDR6 WDR7 WFS1 WWC3 XBP1 XPOT YIPF3 YJU2B ZDHHC17 ZER1 ZFAND3 ZFTRAF1 ZGPAT
ZNF205 ZNF496 ZNF511 ZNF544 ZNF574 ZNF598 ZNF622 ZSCAN18 ZSWIM8

Down-regulated or lower (455):
MAP4K5, PRSS2, HTRA1, TRIB1, MEIOB, NCKAP5, COL4A1, DARS2, SYNC, ZNF772, DZIP3, P4HA3, MFAP3, TRIM59, DMBX1, ITGB8, PTPRJ, KIF20A, MEIS2, VAPA, SSX2, LPXN, COL15A1, IDI1, OLFML3,
LOC102724023, NFE2L2, ABLIM1, SEMA6B, SCG5, GUCY1A2, ZNF530, ZNF532, RAB31, DOCK2, PRR5L, BIN1, ATL2, TNFRSF21, CCNYL1, DBF4, COL16A1, ADD3, ACTMAP, KLHL5, USP44, UQCC1, PRND, COL5A1, RAB11FIP1,
NREP, NECTIN1, SOCS5, SLC39A10, HHAT, ARID5B, GRIP2, NDC1, KCNK10, ICE2, EFEMP1, ADGRF5, TSC22D1, VSTM4, TGFB3, SLC1A7, MN1, KCNMA1, APBA2, ALPG, STT3B, DUOX2, CEBPZ, ZFX, PSG8,
CCT8, SERPINB2, P4HA1, AHR, B4GALT1, RAB30, TAS2R1, SPTB, IFI30, ITPRID2, MTF2, SDC2, SNAI1, PTPRE, ABCA13, CDC42BPG, ADAMTS15, CDC7, METAP1D, MED12L, GDPD5, EGR3, PGRMC1, UCN2, CCR1,
MOK, AHRR, ALDH1B1, GLIPR1, LAMC1, CXXC5, GPR45, ADAM19, IL16, THBS1, ROS1, EML1, TBP, ORC4, BID, MTUS1, ADGRG1, ZNF423, EXT1, KBTBD7, CCN4, LRRC58, NPY4R2, ATP8A2, MCM6,
GTF3C6, OTUD4, TFPI, TMEM123, ZNF3, SMIM21, NTN4, CRISPLD2, VDAC1, MCM10, SUGCT, S100A2, CDK15, AK5, CCDC80, C4A, GDF5, EGR1, BCL3, PLD5, ASB4, PPIP5K2, MYLK, GSE1, GPSM3,
ALDH3A1, SSX2B, MYL9, TET2, CALB2, LIF, ANGPTL2, IRF1, PRSS23, SCARB1, ZBTB46, LRRC17, LGR4, VIPR1, KRT79, CD276, MMP2, CCN3, ZNF92, LRP5, DENND2B, CACNA1E, CGB5, CSF2, PAX9,
ZNF469, PIEZO2, NAV1, TNFRSF11B, GALNT15, ABLIM3, SYNJ2, FMN1, SPDL1, MYBL2, FDPS, PDHX, CRYZ, PRAG1, SLC6A6, TAF11, NFKBIZ, EIF5, FBXW7, DDR1, FHOD1, ADAM12, KRT3, TRIM15, SNRPB2,
PPP1R14A, HAS3, BDNF, SLC37A2, PLEKHG4, BMF, CADM1, RSU1, HIPK3, ELF3, LILRB4, LOXL3, CASP7, NDUFS1, PLPP6, TRIQK, SNAI2, CCDC33, NFIL3, ERAP2, CD109, OLFML2B, SERINC5, BICC1, MCMBP,
KLF10, FRMD6, ATP6V1C1, RGS18, TGFB2, GPR68, SSTR3, PADI1, PDGFA, TLE3, ADGRF4, TRIM22, RUNX3, ALPP, ADAMTS16, AKAP1, CEMIP2, BRI3BP, TAGLN, SIRPB1, ZNF587B, LARP4, ADRB2, SLC38A1, TRIP13,
PROP1, TRIM71, PORCN, ICOSLG, GALNT18, DEPDC1B, SLC46A3, ABCE1, CSF1R, NHSL3, FOXF1, MTPAP, CAV1, PAPPA, ACKR3, RAB37, RUNX2, MPP4, GPRC5C, ADAMTS14, SPARC, ALDH1A3, TSC22D3, COLEC12, PAPOLA,
MSMO1, EPSTI1, CYP1A1, HIPK2, TMEM97, RASGRF1, WNT5A, P2RY14, NUSAP1, COL5A3, ATOH8, HIVEP3, LAPTM4B, ANXA8L1, BST2, PMEPA1, MPG, VGLL4, TBCEL, CDCP2, CYB5B, PIWIL2, COL1A1, PRG2, C1QTNF6,
RPRD1B, MANSC1, ERAP1, PCOLCE, ELAPOR1, BMP1, ZMIZ1, CLCN1, TGFBI, HMGCS1, SUSD1, IQSEC1, DENND2A, STC2, GPAT3, NID2, RAB27B, SQLE, SLC2A12, SFXN1, TTC34, MRPL42, PLK2, NOTCH3, CSGALNACT1,
SCUBE1, SLC4A7, SHPRH, CYP19A1, LACC1, OTULINL, SLC35G6, RADIL, NSDHL, RFX7, DHRS9, DTX1, PFKFB4, RIN1, CAB39, CTHRC1, GLO1, SIM2, ACAA2, TENM2, TENM4, CDK6, PTPRK, ZBTB2, PNN,
RAI1, FOXS1, SLC25A13, SMAD3, SUSD2, TRPV2, PTCD2, PRPS2, MS4A4A, KRR1, KY, TUBA4A, OXTR, GBP1, TAGLN2, EPB41L4B, LTBP3, FAM20C, MYH16, KRT80, SFXN5, HMGCR, TSPAN9, PON2, TRIM55,
EPHB6, AFAP1L2, PDGFRB, SERPINA1, ZC3H12A, ARHGAP28, SHROOM2, LAMTOR3, ZNF148, DACT1, KCNJ6, NOL4L, BFSP1, ACTA2, ADAMTS12, HAUS2, PTCH1, POLR2A, BCCIP, ARL4C, PTGFRN, MAP1LC3A, DCP2, LGR6, TRIB2,
WNT11, CD22, FAT2, LRPPRC, HHIP, IGSF1, LRIG3, RBMXL1, VEGFA, GINS3, ELOF1, CARD10, FTSJ1, PLEKHG4B, IGF2BP3, BTBD7, WNT7B, MPP2, CXCL10, MBD5, FAM111B, RORA, MRPL47, AGFG1, PDGFRA,
PITPNM2, SLC26A2, SIPA1L2, DYRK2, NTPCR, GLIS1, LIMS1, VDR, FZD7, PXK, PADI3, SCG2, PLXNA4, PTGES3, KCNK6, BROX, CCDC117, GRIN2A, MMP1, SOAT2, VMP1, MORF4L2, TMEM156, DSTN, PTHLH,
SBSN, ITGA11, CIMAP1D, CFAP251, NRG1
